# CPC006 OV7 6H-vorinostat-11.1

Organism: Homo sapiens
Source: Enrichr library LINCS L1000 Chem Pert
Set type: genes differentially expressed after treatment with a drug or compound
Resource: https://clue.io/

Up-regulated or higher (95):
DDX27, BTF3P11, APBB2, DGKE, BAX, ENPP1, KHDRBS3, COPS8, GK, CRYGB, ATXN10, KCNJ12, NPM1, XPO7, DUSP1, ZNRF4, ACOX1, FAM117A, GM2A, MTERF3, RARB, ITGA8, GRM1, ARL4C, APOE,
KCNQ1, ABRAXAS2, ABCE1, APMAP, TCF21, NCR3, FKBP3, DAPK1, CSGALNACT2, MEIS3P1, ST3GAL6, PPIG, ARFIP2, DNAH3, IGFBP1, C1QB, FAM182B, CCDC144A, ADRA1A, ELK1, PROS1, GATA3, ALDH1B1, MTMR7, AKAP9,
AHCYL2, BMP15, NBR1, COX7A2, CDK10, CDK17, DHRS7, GNAQ, HCG4, COPS7B, ALMS1, CEP57, ZNF586, FXR1, TEF, NRSN2, HUNK, IGHM, PPARG, TMEM230, ZNF443, RAI14, GRK5, DR1, CDKN1C,
DDB2, GYG2, MAP2K2, ARHGAP35, CYP11A1, PLS1, CDC14B, HLA-DRA, PRY, GPD2, CCPG1, MAP3K4, ETAA1, JMJD7, IL1R1, ZRSR2, ADCY9, ISOC1, ECEL1, ATP6V0A1

Down-regulated or lower (78):
DNAH17, HAVCR1, DUT, FTSJ1, ADAP2, ZNF79, IL4R, ALX3, CHL1, ELF5, CASP3, PPP2R5A, GRIK1, ELAVL1, NUDT21, ASMT, MAPKAPK2, CA14, GNPDA1, LINC01565, EIF4A1, ASCL3, HLA-DMA, NUS1P3, RUVBL1,
ARHGEF10, DMAC2L, ARHGAP25, STMN1, EIF4E, FGA, FBLN1, CTNND1, FOXD3, IGF2R, ASPN, ILK, IGFALS, SH3BP5, AMACR, CLN8, CDC14A, ADM, LYRM1, SCAND1, INSL6, METTL4, NOC2L, ADA, FERMT2,
BHLHE40, RPAP1, AURKA, CSPG5, CNTFR, CYP2A7P1, PRPF4, ENTREP3, ATP6V0C, RECK, GZMB, CHPF2, EPHA7, ATP5PO, MVB12B, ACSBG1, B9D2, INVS, COPS3, CISD1, BUB1, CCDC81, DDX3X, MNAT1, BLOC1S1,
ARIH2, BDH2, JMJD6
